# GSE131649 2 V 3 HEMIN HUMAN

Organism: Homo sapiens
Source: Enrichr library RummaGEO DrugPerturbations 2025
Set type: genes differentially expressed after treatment with a drug or compound
Resource: https://rummageo.com/

Up-regulated or higher (932):
AAK1, ABCB1, ABCB11, ABCB6, ABCC1, ABCC2, ABCD1, ABHD4, ABL2, ABLIM3, ACBD3, ACTR6, ACVR1, ADAM17, ADAM9, ADCY10, ADGRD1, ADGRF4, ADM, ADPRHL1, ADRM1, AFG2A, AGBL3, AGTPBP1, AHCYL1,
AHI1, AIFM2, AIM2, AKAP8L, AKIRIN2, AKR1B10, AKR1C1, AKR1C2, AKR1C3, AKT1S1, ALDH1A1, ALKBH6, AMN1, AMPD2, AMPD3, ANK3, ANKRD10, ANKRD17, ANKRD49, ANO6, ANXA9, AP1G1, AP5Z1, APBB2, APOL2,
APOLD1, ARCN1, ARFGAP1, ARHGAP42, ARID3B, ARID4B, ARID5B, ARIH1, ARK2N, ARL14EP, ARL8B, ARMCX1, ARMCX3, ARMCX5, ARMCX5-GPRASP2, ARPP19, ARRDC3, ARRDC4, ASCC3, ASMT, ASPH, ATAT1, ATF3, ATG14, ATG2A,
ATG3, ATM, ATOSB, ATP13A3, ATP1B4, ATP6V0A1, ATP6V1B2, ATP6V1D, B4GALNT1, BACH2, BAG3, BBIP1, BCAN, BCAR3, BCHE, BCL11B, BEST1, BET1, BICD1, BIN1, BLOC1S3, BLTP3B, BLZF1, BNIP3, BORCS7,
BRD1, BRF2, BRIP1, BROX, BRPF3, BTLA, C19orf84, C1orf216, C1S, C2CD3, C9orf72, CA13, CA8, CALB1, CAMSAP2, CARD6, CASC3, CASTOR2, CBLL1, CCAR1, CCDC174, CCDC77, CCDC80, CCDC88B, CCDC9,
CCL26, CCR3, CCRL2, CCSER2, CD109, CD163L1, CD68, CDC27, CDC42BPA, CDK18, CDK5RAP2, CDK8, CDR2L, CEBPB, CECR2, CENPE, CENPO, CES1, CFAP251, CGRRF1, CHD3, CHMP1B, CHORDC1, CHPF2, CIRSR,
CKAP2L, CLCC1, CLCF1, CLDN12, CLDN4, CLDND2, CLEC1B, CLIC2, CLIP1, CLN8, CLSTN1, CLTC, CLU, CNIH3, CNOT4, CNTFR, CNTNAP4, COBLL1, COL5A2, COPA, COPB2, CPEB2, CPPED1, CREB3L2, CREB5,
CREM, CRIM1, CRY1, CRYAB, CRYZ, CSMD1, CSTF3, CTIF, CTNNA2, CTNS, CTR9, CTSD, CTSL, CTTN, CUEDC1, CXCL2, CXCL3, CXCL8, CYB5D1, CYB5R4, CYP19A1, CYP3A5, CYP4F3, DAB2, DAPP1,
DCP1A, DCUN1D3, DDA1, DDX6, DDX60L, DENND4A, DGKG, DGKI, DHDDS, DHRS9, DHX34, DIP2B, DIP2C, DIPK1A, DMD, DNAI1, DNAJB2, DNAJB4, DNAJC13, DNAJC25, DNMBP, DOCK7, DOHH, DRD5, DSCAM,
DSPP, DST, DUSP3, DUSP5, DUSP6, DYNC1H1, DYSF, ECM1, ECPAS, EDRF1, EFCAB7, EFHB, EFL1, EGF, EID3, ELAPOR1, ELL, ELL2, ELMO1, EMC3, EPS15L1, EPS8, ERCC4, ESRRB, ETV1,
ETV3, ETV5, EVI2A, EVI2B, EVI5, EXOC2, EXOC8, EYA3, F2RL2, FAM114A1, FAM13B, FAM168B, FAM177A1, FAM219A, FAM241B, FBRS, FBXL13, FBXL7, FBXO21, FBXO28, FBXO30, FCF1, FGD6, FGF23, FILIP1,
FILIP1L, FKBP14, FNBP1, FNIP2, FOSL1, FOSL2, FOXA1, FRA10AC1, FRY, FTH1, FTL, FUBP1, FXR2, FZD7, GABARAPL1, GAS2L3, GBP2, GCLC, GCLM, GCNT2, GDAP2, GDI1, GGNBP2, GLG1, GLI3,
GLIPR1, GMEB1, GNA13, GNG4, GNGT1, GNS, GOLGA2, GOLGA3, GOLGA4, GOLGA8B, GOLPH3L, GOLT1B, GOSR1, GOSR2, GPAT3, GPATCH1, GPC1, GPN2, GPNMB, GPR107, GPR158, GPR55, GREB1, GSR, GSTM4,
GTF3C1, GXYLT1, H2BC17, H2BC21, HACD1, HAPSTR1, HBA1, HBA2, HBE1, HBEGF, HBP1, HBZ, HDAC4, HECTD2, HEY1, HFE, HGS, HINT3, HIPK2, HMCN1, HMOX1, HNRNPH2, HNRNPR, HPSE2, HSPA1A,
HSPA1B, HSPA1L, HSPB8, HSPH1, HTATIP2, HTRA3, IDE, IDS, IER3, IER3IP1, IER5, IFI16, IFT56, IGF2R, IGFN1, IGSF10, IKBKG, IL15, IL1A, IL1R1, IL6R, INTS6, IQGAP1, IRAK2, IRF4,
IRGQ, ITCH, ITPR1, ITPR2, ITSN1, JAKMIP3, JKAMP, JMJD1C, JMJD6, JOSD2, JUN, KAT7, KATNIP, KBTBD8, KCMF1, KCNN4, KCTD7, KCTD9, KDM3A, KDM5C, KDM7A, KHDC1, KIAA0319, KIF13B, KIF1B,
KIF21A, KIF3B, KITLG, KLHL15, KLHL21, KLHL4, KPNA1, KPNA6, KRT10, KRT15, KYNU, LAMB3, LAMC1, LARP4, LASP1, LDLR, LIMA1, LIMS1, LIN7A, LINS1, LIPH, LNX1, LPIN1, LPXN, LRIF1,
LRP12, LRRC37B, LRRC59, LRRC8A, LTO1, LURAP1L, LYSMD3, MADD, MAFF, MAFG, MAFK, MAG, MAGOHB, MAML1, MAOA, MAP3K2, MAP4K2, MAP4K5, MAP7, MAP7D1, MAPK13, MARCHF4, MARF1, MAST2, MBD1,
MBD5, MBNL2, MBOAT7, MCEE, MCL1, MCM5, MCM9, MCOLN1, MED13, MED15, MED8, MEIOC, METAP1, METTL15, METTL22, METTL4, MGST1, MIA3, MIER1, MIER2, MILR1, MINDY1, MITD1, MKLN1, MLH3,
MLLT11, MMP19, MMP24, MOK, MPZ, MRPS10, MSLN, MTMR3, MTURN, MXD1, MYBPC3, MYEF2, MYH14, MYO18B, MYOM1, MYT1, NAA25, NAP1L2, NAT8, NCF2, NCKAP1, NDEL1, NDRG1, NEDD4L, NES,
NFKBIB, NFXL1, NKG7, NKIRAS1, NLRP1, NOL6, NPC1, NPLOC4, NQO1, NR0B1, NRBP1, NRCAM, NRDC, NRG3, NRIP3, NSRP1, NSUN3, NUMBL, NXF1, NXF2, NXPE3, NYAP1, OCRL, OR8D1, OR8G3,
OR8G5, OSBP, OSGIN1, OTUD7B, PALS1, PARD6B, PARP4, PCDHB16, PCDHGA1, PCDHGA3, PCF11, PCSK6, PCYT1A, PDCD6IP, PDLIM5, PDPK1, PEA15, PELI1, PELI2, PFN2, PGM3, PHACTR1, PHF21A, PHKA1, PHLDA1,
PHTF1, PHTF2, PI16, PIR, PLA2G4C, PLAA, PLAAT3, PLAUR, PLEKHM1, PLEKHM3, PLPP3, PMM2, PNMA1, PNPLA8, POFUT2, POU2F1, PPARD, PPID, PPP1R11, PPP1R15A, PPP2R2D, PPY, PRDM10, PRDM4, PRDX1,
PRKCA, PROC, PRPF3, PRR29, PRRC1, PRRT3, PSCA, PSG4, PSG8, PSMB2, PSMC1, PSMC2, PSMC4, PSMC6, PSMD1, PSMD11, PSMD12, PSMD14, PSMD2, PSMD3, PSMD6, PSME4, PTGES2, PTPRJ, PTPRN,
PVRIG, PXT1, RAB18, RAB30, RAB33A, RAB3GAP1, RAB5A, RAB8B, RABGAP1, RABGAP1L, RANBP6, RARB, RASA2, RAX, RB1CC1, RBM11, RBM15, RBM48, RBPMS2, RBSN, RC3H1, RECQL, REEP1, RENBP, REPS1,
REXO2, RFFL, RFX3, RGS2, RGS9BP, RIMOC1, RLIM, RMC1, RNASEL, RNF103, RNF168, RNF169, RNF39, RNF6, RNMT, RNPC3, RO60, RPAP2, RPL10L, RPS6KC1, RRBP1, RRP12, RUSC2, S100A10, SAMD8,
SART1, SBF2, SCPEP1, SCRN1, SEC22B, SEC23A, SEC23IP, SEC24A, SEC24D, SEC31A, SECISBP2L, SELENOI, SEM1, SERINC1, SERPINB8, SERPINE1, SERTAD2, SETD7, SF3B4, SFXN5, SGK1, SGSH, SH3BP5, SH3GLB1, SHC1,
SHLD3, SHTN1, SIK3, SLAMF7, SLC11A2, SLC16A2, SLC17A5, SLC26A11, SLC2A12, SLC30A5, SLC35B3, SLC35E4, SLC36A1, SLC36A4, SLC37A3, SLC38A1, SLC3A2, SLC41A2, SLC45A3, SLC66A1, SLC6A6, SLC7A11, SLC7A6OS, SLC7A7, SLC7A8,
SLC9A1, SLCO2B1, SLFN14, SMC4, SMCR8, SMURF1, SNAI1, SNRNP48, SNX19, SNX21, SNX29, SNX8, SOCS4, SOCS5, SOD1, SORBS1, SORCS1, SP140L, SPAG9, SPATA2, SPATS2, SPATS2L, SPICE1, SPMIP3, SPRYD3,
SPTA1, SPTAN1, SPTY2D1, SQSTM1, SRGN, SRP19, SRP54, SRPRA, SRXN1, SSH1, SSMEM1, SSX1, STAC3, STAM, STK24, STON2, STRBP, STXBP4, SUCO, SUPT6H, SVIP, SYNJ2, SYNRG, SYT12, TAF13,
TAF1A, TAF3, TANC2, TAOK3, TATDN1, TBC1D15, TBK1, TCEAL7, TCEAL9, TCP11L2, TDP2, TET3, TFE3, TFG, TFPI, THAP2, THAP5, THAP9, TIAM2, TIGD1, TLK1, TLR1, TLR6, TM4SF19, TMED7-TICAM2,
TMEM116, TMEM156, TMEM167A, TMEM209, TMEM233, TMEM245, TMEM263, TMEM39A, TMF1, TMTC3, TNFAIP6, TNFRSF1A, TNKS, TNPO1, TOB1, TOM1, TOR1AIP2, TP53BP1, TPM4, TRAF1, TRAF6, TREM1, TREX1, TRIB1, TRIM22,
TRIM23, TRIM24, TRIM38, TRIM55, TRIM69, TRIO, TRIP11, TRIP4, TRPA1, TRPS1, TSC22D2, TSGA10, TSPAN13, TSPYL2, TTC39A, TTF2, TTLL7, TUBA4A, TUBB2A, TUFT1, TUT4, TUT7, TVP23B, TVP23C-CDRT4, TXN2,
TXNIP, TXNRD1, UBALD1, UBC, UBE2H, UBE2O, UBE4B, UBFD1, UBQLN1, UBQLN2, UBR1, UBR2, UBR3, UBXN4, UFD1, UFL1, UFM1, UGT1A7, ULBP2, UNKL, UPP1, USP11, USP12, USP47, USP53,
VAMP2, VCP, VCPIP1, VDAC2, VDR, VMP1, VN1R1, VPS53, VSIG10L, VTCN1, VWA5A, VWA7, VWC2L, WASHC4, WDR20, WDR26, WDR47, WFDC8, WIPF2, YIPF5, YIPF6, YPEL2, YPEL3, YWHAG, ZBTB21,
ZBTB38, ZBTB43, ZC3H11A, ZC3HAV1, ZCCHC4, ZCCHC8, ZDHHC15, ZEB1, ZFAND5, ZFP36, ZFP36L1, ZFP37, ZFPM2, ZFR, ZFYVE26, ZIM3, ZKSCAN2, ZNF112, ZNF121, ZNF134, ZNF136, ZNF142, ZNF143, ZNF165, ZNF226,
ZNF227, ZNF229, ZNF235, ZNF25, ZNF267, ZNF280B, ZNF280C, ZNF304, ZNF329, ZNF335, ZNF432, ZNF441, ZNF460, ZNF469, ZNF530, ZNF547, ZNF579, ZNF580, ZNF616, ZNF697, ZNF705D, ZNF746, ZNF761, ZNF776, ZNF791,
ZNF823, ZNF845, ZNF850, ZSCAN26, ZSCAN9, ZSWIM1, ZSWIM8

Down-regulated or lower (1338):
AARS1, ABCA2, ABCA3, ABCB10, ABCC10, ABCD4, ABHD2, ABL1, ABRAXAS1, ACAA1, ACACA, ACACB, ACAD10, ACAD8, ACAD9, ACADSB, ACBD4, ACD, ACKR1, ACLY, ACOD1, ACP5, ACP6, ACSF3, ACSM1,
ACSM3, ACTN1, ACTR1B, ACTR3C, ACTR5, ADAM22, ADAM8, ADAMTS14, ADAMTS3, ADAMTSL4, ADCK5, ADCY8, ADD1, ADGRA2, ADGRE2, ADISSP, ADSS1, AEBP1, AGRN, AIF1L, AIG1, AKAP1, AKAP5, AKNA, AKT2,
ALDH16A1, ALDH4A1, ALDH5A1, ALDH6A1, ALOX12, ALOX5, AMER1, AMHR2, AMIGO1, AMIGO2, AMOTL1, ANAPC1, ANK1, ANKMY1, ANKRD27, ANKRD63, ANKS6, ANP32B, ANPEP, ANTXR1, ANXA6, APBA2, APEH, APH1B, APLNR,
APOBEC3C, APOE, ARF3, ARHGAP22, ARHGAP39, ARHGAP4, ARHGAP45, ARHGAP8, ARHGEF16, ARHGEF2, ARHGEF39, ARHGEF6, ARID3A, ARL5A, ARL6IP6, ARRDC1, ARVCF, ASB1, ASB13, ASIC4, ASPNAT, ASTN1, ATF5, ATF7IP2, ATIC,
ATP11C, ATP13A2, ATP1B2, ATP2A2, ATP2A3, ATP2B4, ATP5F1D, ATP7B, ATP8B2, ATP8B3, AXL, B4GALNT4, BAHCC1, BBS2, BCAM, BCL2L11, BCL7A, BCOR, BCR, BIVM, BLM, BLTP2, BMX, BOK, BPHL,
BRAT1, BRCC3, BRD3, BRD3OS, BRI3BP, BRME1, BTBD1, BTBD2, BTG1, C10orf71, C11orf21, C11orf24, C1orf159, C1orf167, C1orf226, C20orf96, C2CD5, C3, C3orf18, CA12, CAB39, CABIN1, CABLES1, CABLES2, CALM3,
CALR, CAMK2N1, CAMKK2, CAMSAP3, CARD10, CARD9, CARMIL2, CARNMT1, CASKIN1, CAVIN1, CAVIN2, CBFA2T3, CBFB, CBX2, CBX4, CCDC116, CCDC18, CCDC8, CCDC85B, CCDC85C, CCDC88C, CCND1, CCNE1, CD163L1, CD24,
CD33, CD37, CD46, CD82, CD84, CD99L2, CDC42BPG, CDC42EP1, CDCA3, CDCA7, CDCA7L, CDK9, CDKN1C, CDT1, CELF2, CELSR2, CEP131, CEP164, CEP192, CEP83, CERCAM, CERS1, CES3, CFAP161, CFI,
CHCHD10, CHST12, CHST14, CHST3, CISH, CITED2, CKB, CLCN2, CLCNKB, CLDN11, CLN6, CLPTM1L, CLTCL1, CLUH, CMPK2, CNKSR3, CNN2, COL15A1, COL18A1, COL9A3, COLGALT1, COLGALT2, COMMD6, COMTD1, COPG2,
COQ10A, COQ8A, CORO2A, CORO7-PAM16, COX6B2, CPNE7, CPOX, CPSF1, CPT1A, CPXM1, CPZ, CRABP2, CRACR2B, CRAT, CRB2, CRELD1, CRELD2, CRTAP, CS, CSK, CSNK1G2, CSPG5, CTBP1, CTC1, CTCFL,
CTDSP1, CTNNBIP1, CTPS2, CTSF, CTSH, CTXN1, CUL9, CUX1, CXXC5, CYB5R5, CYBC1, CYFIP1, CYFIP2, CYP2R1, CYP4V2, DAPK2, DBN1, DBNDD1, DBNDD2, DCAF17, DCBLD1, DDHD2, DDIT4, DDX43, DECR2,
DEF6, DEGS2, DENND6B, DEPDC4, DEPTOR, DERL3, DEUP1, DFFA, DGAT1, DGAT2, DGKA, DGKQ, DHCR7, DHH, DHODH, DHRS11, DHRS2, DHTKD1, DHX33, DHX9, DIPK1B, DIRAS1, DIRAS3, DLG1, DLK1,
DLX1, DMTN, DNAH1, DNAJB11, DNAJC10, DNAJC22, DNAJC5, DNM1, DNMT1, DNMT3A, DNMT3B, DOCK2, DOCK4, DOCK8, DPH6, DSCC1, DSG2, DSTYK, DUSP9, E2F7, EBPL, EDARADD, EEF1A2, EEF2K, EEIG2,
EFHD1, EHBP1, EHBP1L1, EHHADH, EIF4A2, EIF4EBP2, ELAC1, ELAPOR2, ELAVL1, ELF4, ELOVL5, ELOVL6, EMID1, EML2, EML3, ENG, ENKD1, ENPP3, ENTR1, ENTREP3, EPB41, EPOR, EPPK1, EPS8L2, EPX,
ERAP1, ERBB2, ERBB3, ERCC2, ERFE, ERGIC1, ERICH1, ERICH2, ERO1B, ESPL1, ESPN, ESYT1, ETS1, ETV6, EVC, EVL, EXO1, EXOC3L2, F2RL3, F8, FAAP100, FAM117A, FAM171A2, FAM178B, FAM227B,
FAM234A, FAM78A, FAM86B1, FAM89A, FANCI, FASN, FBF1, FBRSL1, FBXL16, FBXL6, FBXO17, FBXO2, FBXO41, FBXO44, FBXW8, FCGR2B, FCHSD2, FCSK, FDXR, FGFR3, FKBP5, FKBP9, FLYWCH2, FN1, FNDC10,
FOLR2, FOXH1, FOXP1, FOXP4, FOXRED2, FUT8, FXYD4, FXYD5, FZD1, FZD4, GAA, GAB3, GALC, GALM, GALNS, GALNT10, GALNT12, GALNT2, GALT, GAS6, GATA2, GATA5, GATD3, GBGT1, GCSH,
GDA, GDF11, GDPGP1, GFI1, GFI1B, GGCT, GGT7, GHDC, GINS4, GIPC3, GJD3, GLB1L2, GLCCI1, GLCE, GLIPR2, GLIS2, GLUL, GM2A, GMDS, GMPR, GOLIM4, GP1BB, GP6, GPD1L, GPHN,
GPR153, GPR160, GPR174, GPR20, GPR62, GPR65, GPR68, GPR85, GPSM1, GRAMD1A, GRAMD4, GRAP2, GRB10, GRID2, GRIK5, GRIN3B, GRK3, GRK4, GSE1, GTF2H3, GTF2I, GTF2IRD1, GTPBP2, GTPBP3, GTPBP6,
GYG2, GYPC, GYS1, HACE1, HAGHL, HDAC6, HDAC7, HEATR3, HECA, HECW2, HELZ2, HEMGN, HEPACAM2, HES6, HEXD, HGH1, HHEX, HID1, HIP1, HIVEP3, HLTF, HMGN1, HMX3, HNRNPA0, HNRNPA1,
HNRNPA1L3, HNRNPA2B1, HNRNPD, HOMEZ, HOOK2, HOXB8, HOXB9, HPN, HPS4, HS3ST3B1, HS6ST1, HSD11B2, HSP90B1, HSPA12B, HSPG2, HTR1F, HYOU1, IARS1, ICA1, ICAM5, ID1, ID3, IER2, IFITM1, IFITM2,
IFITM3, IFNAR2, IGF2BP2, IGFBP4, IGSF3, IKZF1, IL12RB2, IL16, IL17D, IL17RA, IL17RB, IL18R1, IL20RB, IL23A, IL27RA, IL2RB, IL33R, IL40, IL9R, INF2, ING5, INPP5D, INPP5J, INTS3, IPO4,
IPO8, IRF2BPL, IRF3, ISOC2, ISYNA1, ITGA2B, ITGA4, ITGAM, ITPK1, IVNS1ABP, JADE2, JAG2, JAK2, JDP2, JUP, KANK2, KANK3, KAT2A, KAZN, KCNH2, KCNJ11, KCNN1, KCNN4, KCNQ4, KCNQ5,
KCTD15, KDF1, KDM2B, KHK, KHSRP, KIAA0319L, KIFC3, KISS1R, KIT, KLF1, KLF13, KLF3, KLHDC4, KLHDC7B, KLHL22, KLHL23, KMT5A, KMT5C, KNOP1, KREMEN1, KREMEN2, KRT2, KRT77, L1CAM, LAMA5,
LAMP3, LAPTM5, LARGE2, LBR, LDB2, LDHD, LDLRAD3, LEF1, LEPROT, LGALS12, LGALS3BP, LHPP, LHX3, LHX6, LIAS, LILRA2, LINGO1, LINGO3, LMBR1, LMNB1, LMTK3, LOC102724023, LOC102724428, LOC102724560, LONP1,
LOXL3, LPAR5, LPCAT4, LPL, LRBA, LRCH2, LRFN1, LRFN4, LRIG1, LRP5, LRRC45, LRRC56, LRRCC1, LSR, LTBP4, LY6E, LYL1, LYSMD4, LYZ, LZTS2, MACROD1, MAN1B1, MANBA, MAP2K3, MAP3K4,
MAP4K4, MAPK11, MARCHF9, MARCKSL1, MARK4, MARS2, MARVELD1, MATK, MBLAC2, MBOAT1, MBTD1, MCCC2, MCIDAS, MCM4, MED16, MEF2C, MEGF6, MEGF8, MEIS3, MEX3A, MEX3B, MFNG, MFSD2B, MIB2, MICAL1,
MICAL2, MICOS10-NBL1, MINDY4, MINK1, MINPP1, MIOS, MKNK1, MLLT6, MMACHC, MMP11, MMP15, MMP17, MNX1, MOB3B, MOCOS, MOV10, MPND, MPRIP, MRM1, MRPS25, MRRF, MS4A2, MS4A3, MS4A4A, MSANTD3-TMEFF1,
MSH5, MST1R, MSTO1, MTA1, MTERF2, MTHFD1, MTHFR, MTMR1, MTMR4, MTR, MTSS2, MUC1, MUTYH, MXRA8, MYADM, MYB, MYBBP1A, MYH15, MYLIP, MYO16, MYO1D, MYO1E, MYO1F, MYO6, MYRF,
N4BP3, NAA40, NAA80, NAALADL1, NACAD, NACC2, NADK2, NANOS3, NASP, NAV1, NAV2, NCAPD3, NCBP1, NCKAP1L, NCKAP5L, NCKIPSD, NDST2, NDUFA10, NDUFB10, NEFH, NEK3, NEK8, NEK9, NFE2, NFE2L3,
NHERF2, NHSL3, NIBAN2, NICN1, NIN, NLRP4, NMU, NNT, NOLC1, NOTUM, NPHP4, NPTXR, NR4A1, NRARP, NRM, NSMF, NT5M, NTRK1, NUP210, NUP62CL, NXPH3, NXPH4, NYNRIN, OAT, OBSCN,
OBSL1, ODF2, OGDHL, ONECUT2, OOSP4B, OR2AT4, ORAI3, OSBP2, OSBPL5, OXCT1, P2RX1, P2RX4, P2RY8, P3H4, PABIR2, PABPC1, PABPC4, PACS2, PACSIN1, PAFAH2, PALM, PALS2, PAQR4, PAQR8, PARP10,
PARP12, PATZ1, PBX2, PBXIP1, PCBP2, PCBP4, PCED1A, PCED1B, PCK2, PCLAF, PCMTD2, PCNX4, PCOLCE, PCSK9, PCYOX1L, PCYT2, PDCD11, PDE4DIP, PDF, PDIA3, PDIA4, PDIA6, PDZD8, PECR, PEMT,
PER1, PFAS, PFKFB2, PFKL, PGAP2, PGAP6, PGPEP1, PHF10, PHKA2, PHYH, PHYKPL, PIDD1, PIEZO1, PIGO, PIK3C2B, PIK3CB, PIK3R2, PIKFYVE, PITPNC1, PITPNM1, PKLR, PKP4, PLA2G6, PLAGL1, PLAU,
PLCB2, PLCD1, PLCD3, PLCXD1, PLD2, PLEKHA2, PLEKHA5, PLEKHG4, PLEKHH1, PLEKHH3, PLP2, PLPPR3, PLVAP, PLXNA1, PLXNB1, PLXNB2, PLXND1, PMS1, PNMA3, POGLUT1, POLA1, POLD1, PON2, PPARA, PPARGC1B,
PPIC, PPM1H, PPM1J, PPP1R16A, PPP1R16B, PPP1R26, PPP1R9B, PPP2R3B, PPP3CA, PRELID2, PREPL, PRICKLE1, PRKAR1B, PRKCSH, PRKCZ, PRKX, PRMT6, PRPS2, PRR5-ARHGAP8, PRSS16, PRXL2B, PSD4, PSIP1, PTBP1, PTGDS,
PTGER3, PTGES2, PTGES3L, PTGFRN, PTGR3, PTGS1, PTK2B, PTK7, PTMA, PTP4A3, PTPN22, PTPN7, PTPRC, PTPRS, PUS7, PWP2, PWWP3A, PYCR2, PYDC1, PYGL, QSOX2, QTGAL, R3HDM1, RAB11FIP3, RAB11FIP4,
RAB24, RAB26, RAB3A, RAB4A, RABL2B, RAD54L, RAD9A, RALGAPA2, RALGPS2, RARA, RASGRP2, RASGRP4, RASSF3, RAVER2, RBCK1, RBFA, RBM38, RBMS2, RBMX, RCAN1, RCC2, RCCD1, RCOR2, RCSD1, RECQL4,
REEP2, REEP6, RESF1, RGS14, RHBDF2, RHBDL1, RHOT2, RHOV, RHPN1, RILPL2, RIMS3, RIN3, RIPOR3, RNF123, RNPEPL1, ROBO2, ROGDI, RPAIN, RPL28, RRP1B, RRS1, RTN4R, RTN4RL2, RUNX2, RWDD2B,
S100PBP, S1PR5, SACK1A, SACK1D, SACK1H, SBK1, SCARB1, SCARF1, SCD, SCG3, SCLT1, SCLY, SCN4A, SCRN2, SDC1, SDC3, SEC14L1, SEC14L3, SELENON, SELPLG, SEMA3F, SEMA4B, SEMA4C, SEMA4F, SEMA6B,
SEMA7A, SEPTIN11, SEPTIN5, SEPTIN8, SERBP1, SERPINB9, SERPINC1, SERPINF1, SETD6, SEZ6L2, SF3B3, SFXN2, SFXN3, SGSM2, SH2B3, SH2D2A, SH2D3A, SH3BGRL, SH3PXD2A, SHC2, SHFL, SHISA7, SIAE, SIGLEC6, SIMC1,
SIN3A, SIPA1L3, SIRT5, SKI, SLAMF6, SLC12A7, SLC12A9, SLC16A13, SLC18A2, SLC18B1, SLC19A1, SLC22A15, SLC22A31, SLC24A1, SLC25A1, SLC25A23, SLC25A29, SLC25A37, SLC25A40, SLC25A42, SLC26A6, SLC27A3, SLC29A1, SLC29A2, SLC29A3,
SLC29A4, SLC2A11, SLC2A4, SLC30A10, SLC33A2, SLC35E2B, SLC37A4, SLC38A10, SLC39A11, SLC41A1, SLC43A1, SLC44A2, SLC46A1, SLC4A1, SLC5A6, SLC68A1, SLC6A19, SLC6A9, SLC75A1, SLCO4A1, SLIT2, SLTM, SMARCC1, SMIM1, SNAI3,
SNRNP200, SNX5, SOCS2, SOCS3, SORBS3, SOX12, SOX18, SOX21, SPATC1L, SPIN4, SPIRE2, SPMIP4, SPNS1, SPPL2B, SPRR2D, SPRY2, SPTB, SPTBN2, SRD5A1, SREBF1, SRRM3, SRSF2, SRSF6, SSBP4, SSC4D,
ST3GAL1, ST3GAL2, ST3GAL5, ST6GAL1, ST6GALNAC1, ST8SIA6, STARD4, STARD5, STAT3, STAT5A, STAT5B, STAT6, STC2, STEAP3, STIM1, STING1, STK10, STK25, STK39, STMN3, STRA6, STX17, STX2, SUN1, SUSD4,
SVEP1, SYCE2, SYCP2L, SYK, SYNE3, SYNGR3, SYTL1, TACC3, TAFA2, TAFAZZIN, TARBP1, TAS2R60, TBC1D1, TBC1D10C, TBC1D14, TBC1D2, TBC1D24, TBC1D2B, TBC1D9B, TBCD, TBL1X, TBX1, TBXA2R, TCAF1, TCAF2,
TCEA1, TCEA2, TCF25, TCF7, TCF7L1, TCN1, TCP11L1, TEAD4, TECPR2, TEDC1, TEDC2, TELO2, TERT, TESC, TESMIN, TFAP4, TFEB, TFR2, TFRC, TGFB1, TGFBRAP1, TGIF2, TGM2, TGOLN2, THEM6,
THEMIS2, THRB, THUMPD1, TIMELESS, TIPE1, TJP3, TK2, TKFC, TLCD2, TLE2, TLN2, TM6SF1, TM7SF2, TMC5, TMC6, TMC8, TMCO6, TMEM120B, TMEM123, TMEM131L, TMEM132A, TMEM150A, TMEM38A, TMEM44, TMEM50B,
TMEM52, TMEM63B, TMEM74B, TMEM86B, TMEM97, TMOD1, TMT1A, TMTC4, TNFAIP3, TNFRSF14, TNFRSF1B, TNFRSF8, TNRC18, TNS4, TOM1L2, TONSL, TOP1MT, TOP2B, TOP6BL, TP73, TPCN2, TPP2, TPST2, TRABD, TRAF5,
TRAF7, TRANK1, TRAPPC12, TRIM14, TRIM25, TRIM26, TRIM45, TRIM65, TRIOBP, TRPV6, TSC22D3, TSEN2, TSKU, TSLP, TSPAN18, TSPAN32, TSPAN4, TTC13, TTF2, TTLL12, TTYH2, TTYH3, TUBA8, TUBB, TUBB4A,
TUBGCP2, TXNDC16, TYROBP, U2AF1, U2SURP, UBA7, UBXN10, UHRF1, UNC13B, UNC13D, UNC5B, UNC93B1, UNK, URB1, UROS, USH1G, USP20, USP48, UXT, VANGL2, VAT1L, VAV1, VAV2, VEGFB, VGLL4,
VHL, VIL1, VPS13D, VPS52, VSIG10, VSIR, VWDE, WARS1, WAS, WASF1, WBP1, WDHD1, WDR11, WDR31, WDR35, WDR4, WNK4, WSCD2, WT1, WWOX, XPC, XPO5, XYLT2, YPEL1, YWHAH,
ZAP70, ZBTB12, ZBTB46, ZC3H7B, ZCCHC24, ZDHHC23, ZDHHC8, ZFP36L2, ZFP90, ZFP92, ZFTA, ZFYVE21, ZHX3, ZIC2, ZNF132, ZNF195, ZNF251, ZNF324B, ZNF33B, ZNF358, ZNF367, ZNF395, ZNF429, ZNF467, ZNF496,
ZNF512B, ZNF554, ZNF595, ZNF623, ZNF629, ZNF641, ZNF648, ZNF664, ZNF696, ZNF837, ZNF839, ZNF862, ZNRF1

Study: GSE131649
